# CPC014 HA1E 6H-BRD-K56343971-10.0

Organism: Homo sapiens
Source: Enrichr library LINCS L1000 Chem Pert
Set type: genes differentially expressed after treatment with a drug or compound
Resource: https://clue.io/

Up-regulated or higher (65):
- AAMDC (adipogenesis associated Mth938 domain containing)
- AASS (aminoadipate-semialdehyde synthase)
- ADAM10 (ADAM metallopeptidase domain 10)
- ADH5 (alcohol dehydrogenase 5 (class III), chi polypeptide)
- ADK (adenosine kinase)
- AKAP13 (A-kinase anchoring protein 13)
- AMACR (alpha-methylacyl-CoA racemase)
- ARHGAP33 (Rho GTPase activating protein 33)
- ASRGL1 (asparaginase and isoaspartyl peptidase 1)
- C2CD5 (C2 calcium dependent domain containing 5)
- CBX4 (chromobox 4)
- CCND2 (cyclin D2)
- CD4 (CD4 molecule)
- CD40 (CD40 molecule)
- CDH3 (cadherin 3)
- CDYL (chromodomain Y like)
- CENPN (centromere protein N)
- CLEC4A (C-type lectin domain family 4 member A)
- CNOT7 (CCR4-NOT transcription complex subunit 7)
- CYP2J2 (cytochrome P450 family 2 subfamily J member 2)
- DBH (dopamine beta-hydroxylase)
- DBP (D-box binding PAR bZIP transcription factor)
- DNAH9 (dynein axonemal heavy chain 9)
- EMX1 (empty spiracles homeobox 1)
- FERMT2 (FERM domain containing kindlin 2)
- GBE1 (1,4-alpha-glucan branching enzyme 1)
- GPER1 (G protein-coupled estrogen receptor 1)
- GRID2 (glutamate ionotropic receptor delta type subunit 2)
- GRM4 (glutamate metabotropic receptor 4)
- HBB (hemoglobin subunit beta)
- HK1 (hexokinase 1)
- ICMT (isoprenylcysteine carboxyl methyltransferase)
- IL16 (interleukin 16)
- INE1 (inactivation escape 1)
- JUN (Jun proto-oncogene, AP-1 transcription factor subunit)
- KCNK5 (potassium two pore domain channel subfamily K member 5)
- LSM14A (LSM14A mRNA processing body assembly factor)
- MAP2K2 (mitogen-activated protein kinase kinase 2)
- MEIS3P1 (Meis homeobox 3 pseudogene 1)
- MICALL1 (MICAL like 1)
- MNAT1 (MNAT1 component of CDK activating kinase)
- MTMR7 (myotubularin related protein 7)
- NBR1 (NBR1 autophagy cargo receptor)
- NCR3 (natural cytotoxicity triggering receptor 3)
- NDUFAF5 (NADH:ubiquinone oxidoreductase complex assembly factor 5)
- NPEPL1 (aminopeptidase like 1)
- NPHP4 (nephrocystin 4)
- NR4A2 (nuclear receptor subfamily 4 group A member 2)
- NUCB2 (nucleobindin 2)
- PKLR (pyruvate kinase L/R)
- PPP2R5B (protein phosphatase 2 regulatory subunit B'beta)
- PRDM4 (PR/SET domain 4)
- PTK2B (protein tyrosine kinase 2 beta)
- PTMA (prothymosin alpha)
- RBM15B (RNA binding motif protein 15B)
- REEP4 (receptor accessory protein 4)
- RPA1 (replication protein A1)
- RREB1 (ras responsive element binding protein 1)
- SFI1 (SFI1 centrin binding protein)
- SLC30A3 (solute carrier family 30 member 3)
- SLC35A1 (solute carrier family 35 member A1)
- SNCA (synuclein alpha)
- STEAP1B (STEAP family member 1B)
- TRIM13 (tripartite motif containing 13)
- WASHC3 (WASH complex subunit 3)

Down-regulated or lower (60):
- ADAP2 (ArfGAP with dual PH domains 2)
- ALDH9A1 (aldehyde dehydrogenase 9 family member A1)
- ALDOA (aldolase, fructose-bisphosphate A)
- ALOX5AP (arachidonate 5-lipoxygenase activating protein)
- ALX3 (ALX homeobox 3)
- ANKRA2 (ankyrin repeat family A member 2)
- APBA1 (amyloid beta precursor protein binding family A member 1)
- AQP1 (aquaporin 1 (Colton blood group))
- ARID3B (AT-rich interaction domain 3B)
- ARID5B (AT-rich interaction domain 5B)
- ART3 (ADP-ribosyltransferase 3 (inactive))
- ASGR1 (asialoglycoprotein receptor 1)
- ATF4 (activating transcription factor 4)
- ATP2B3 (ATPase plasma membrane Ca2+ transporting 3)
- C1orf54 (chromosome 1 open reading frame 54)
- C6orf62 (chromosome 6 open reading frame 62)
- CACYBP (calcyclin binding protein)
- CARMIL1 (capping protein regulator and myosin 1 linker 1)
- CD24 (CD24 molecule)
- CDC14A (cell division cycle 14A)
- CHD7 (chromodomain helicase DNA binding protein 7)
- CHRNG (cholinergic receptor nicotinic gamma subunit)
- CIB2 (calcium and integrin binding family member 2)
- CLEC1B (C-type lectin domain family 1 member B)
- CPNE6 (copine 6)
- CPOX (coproporphyrinogen oxidase)
- CTNNA1 (catenin alpha 1)
- CYLD (CYLD lysine 63 deubiquitinase)
- DHX29 (DExH-box helicase 29)
- DMWD (DM1 locus, WD repeat containing)
- DNAJC6 (DnaJ heat shock protein family (Hsp40) member C6)
- DPP3 (dipeptidyl peptidase 3)
- EML3 (EMAP like 3)
- FKBP1A (FKBP prolyl isomerase 1A)
- HADHA (hydroxyacyl-CoA dehydrogenase trifunctional multienzyme complex subunit alpha)
- HOMER2 (homer scaffold protein 2)
- HTR5A (5-hydroxytryptamine receptor 5A)
- ID4 (inhibitor of DNA binding 4)
- IDH1 (isocitrate dehydrogenase (NADP(+)) 1)
- IFT81 (intraflagellar transport 81)
- IKBKE (inhibitor of nuclear factor kappa B kinase subunit epsilon)
- IL1R1 (interleukin 1 receptor type 1)
- IL6ST (interleukin 6 cytokine family signal transducer)
- ITGA2B (integrin subunit alpha 2b)
- ITPR1 (inositol 1,4,5-trisphosphate receptor type 1)
- KLHL21 (kelch like family member 21)
- KNL1 (kinetochore scaffold 1)
- MELK (maternal embryonic leucine zipper kinase)
- MPP3 (MAGUK p55 scaffold protein 3)
- NR2E3 (nuclear receptor subfamily 2 group E member 3)
- PCLAF (PCNA clamp associated factor)
- PVR (PVR cell adhesion molecule)
- RASGRF1 (Ras protein specific guanine nucleotide releasing factor 1)
- RNMT (RNA guanine-7 methyltransferase)
- SFN (stratifin)
- SNHG32 (small nucleolar RNA host gene 32)
- TBC1D13 (TBC1 domain family member 13)
- TUBB6 (tubulin beta 6 class V)
- WDR83OS (WD repeat domain 83 opposite strand)
- ZNF148 (zinc finger protein 148)
